Organism: Homo sapiens
Source: Enrichr library LINCS L1000 Chem Pert
Set type: genes differentially expressed after treatment with a drug or compound
Resource: https://clue.io/

Up-regulated or higher (7):
ADH5, GJD2, IPO7, NOSIP, NOTCH1, NPAS2, TAF6

Down-regulated or lower (2):
ADA, NPM1

Gene set: CPC009 PC3 6H-BRD-K53461563-10.0
